Organism: Homo sapiens
Source: Harmonizome dataset RummaGEO Drug Perturbation Signatures
Set type: drug perturbation
Association: gene-drug perturbation associations by differential expression of gene following drug perturbation
Measurement: gene expression by RNA-seq

Increased expression (602):
ZWINT, WASHC2A, PCNT, HMGA1, MAD2L1, MYBL1, ITPRIPL1, GINS4, CKAP2, SLC20A1, SRRT, TICRR, LNPK, RTL5, HSPA9, SYNGAP1, LDHB, NLRP5, EI24, UBE2C, CAPRIN2, JKAMP, CNNM4, MCM8, QSOX2,
LTAP1, EIF3H, B4GALNT1, MYLIP, EEF1B2, COX7B, ADRB2, PLXND1, TUBA1C, CCR1, RDH11, ARL4C, TNFRSF10A, RACGAP1, WDR45B, LONP1, RPL35A, FAM89A, FBXO10, WNK2, CISD1, CEACAM1, H2AZ2, APIP, CDC25C,
TTK, RPL4, ZWILCH, ATAD5, HJURP, SCD, TWSG1, PHGDH, PSMD1, GADD45A, WEE1, RPL23A, VEPH1, HAT1, ACD, SKAP1, BHLHE40, DENND1C, FANCG, LRIG1, KIF11, TGIF2, HMMR, NPR2, BFAR,
PSMB5, HAUS8, SYNM, TIMELESS, KIAA1549, TFDP1, EIF4B, POFUT1, RFC4, RPL37, UNC119, CDV3, LIN54, TRIO, RPS15A, FANCA, CYRIB, PRR11, TBCD, SNN, MCM10, ANKRD46, SERPINB6, FAM168B, ENTREP1,
MYO7A, FASN, CHSY1, ARL6IP1, RND3, AGFG2, PDXDC1, FANCI, PRXL2A, RPS23, TMED4, TOMM20, PEX2, RPL27A, TUBB, PARD3B, DPAGT1, SLC25A38, SENP5, CDCA8, MTBP, CCNB1, DTNA, PPIL1, ARRB2,
SLC2A1, CSGALNACT1, SLC25A15, HPCAL4, PFKM, P2RX5, FOXP4, YBX3, NUF2, KIF23, SEMA4D, PRDX4, CDK1, HMGCS1, RCN1, CCL3, LARS1, POGLUT2, GGH, STRADB, ITPRIP, RPS27, KIF4A, AGO4, BUB1,
ZFP36L1, HP1BP3, SHMT2, PRKAR2B, H2AZ1, LDLR, RPUSD4, NLRP1, NASP, RAB29, NUP205, SUGP2, COLGALT1, PRIM1, RPS17, PPT1, TRAF5, LARP1, PPP1R16B, DDX39B, BRCA1, DNAJC9, GNPTAB, PLA2G12A, THSD7B,
AP1S3, GLO1, GOLM1, KLC3, NUP188, LSM14B, SKA3, PRNP, NDC80, CSRNP2, RPL15, TSR1, CNTRL, DYNC1I1, PTPRF, PBX2, M6PR, CCNA2, CEP55, RPS24, ERFE, WBP11, PBK, CCSAP, CSE1L,
SAMD4B, HTATIP2, HNRNPA2B1, EIF2S3, MYO1D, REPS1, IGFBP3, WDR89, UTP18, CD200R1, STMN1, GSDME, DEPDC1B, ERLIN1, EXOSC8, ZGRF1, ETS1, SGK1, DONSON, RPL22, PLK4, TRPM8, RBBP8, FCHSD1, AEN,
EEF1A1, RPS7, STMP1, OAT, MCM6, UAP1L1, LRR1, TMEM97, S100A11, TYMS, KPNA2, LOC102724023, HINT1, KNTC1, CHEK1, RRAGD, YWHAG, ANAPC13, RPS25, DEPDC5, MSH2, CACYBP, COQ2, SUV39H1, C3AR1,
FLVCR1, RPS27A, GTSE1, NPC2, TACC3, TSPYL1, CDC6, TSGA10, HPS4, RFFL, TTC13, RPL14, U2AF1, GREB1, RPS20, CENPK, MARCHF10, TEX261, ECT2, RHEB, NCAPD2, LMNB1, MNT, TRIM22, CREG1,
COX7C, NPM1, NOP56, DHCR24, RPL26, PSAT1, DDAH1, DOLPP1, TIMCC, ENOPH1, MDC1, LY96, SLC19A2, E2F2, HLTF, IPO5, C1orf52, BUB1B, DIAPH3, STOX1, CKAP2L, NAV2, TAF9, NEMP1, NUP93,
CENPO, ENDOD1, RPL21, ZYG11A, MERTK, BTG2, KIFC1, CLSPN, NSD2, TNFRSF10B, CLCN6, RPP25, SYCP3, APLP2, ITGB4, RPL7, GIGYF1, MSH6, PRPSAP1, PHLDA3, PIK3AP1, PCOLCE2, RPS3A, SLC47A1, TK2,
JAKMIP2, SKA1, RPL11, UQCRC2, SLC25A33, PARPBP, MYO19, PLAC8, MICB, CCL3L1, DYRK2, FLCN, HAVCR2, TOPBP1, FCMR, JPT2, DOCK3, METTL3, NONO, SLC6A6, EIF1, MAPK6, LRRC51, CDCA3, CBLN2,
PAXIP1, KLHL29, MRPL1, TRIM37, ITGAL, RPS27L, MTHFD1L, TMEM43, LAMC1, KIF20A, OIP5, TUBA1A, DBF4, IPMK, IMPDH2, SHCBP1, SLAMF7, PVR, PARM1, RPS6, KCMF1, SIDT2, INKA2, CHEK2, ESPL1,
E2F5, DIP2A, ZNF232, RPS12, UBE4B, CDC23, HELLS, GTF3C2, ABHD6, GALNT11, SFXN4, ARHGAP32, ORC6, NPHP3, ZFTA, G2E3, MACROH2A1, BCL2L1, SCNN1G, NSUN2, TRIP13, C9orf40, RPL12, WDR62, C21orf58,
ODF2, AMPH, CENPU, KIF18B, ACBD6, NAAA, NEK2, ZFP36, KLF6, DUSP2, CKS1B, MPP2, LRRN1, TROAP, DENND2B, PEX5, ITGA8, MAPKAPK3, FEN1, PTTG1, FDPS, SRSF7, DDB2, IKBIP, MORF4L1,
TCF19, DMTN, POLR1D, SULF1, RRM2, ERO1A, ADAM9, DSCC1, MARCKS, RPL39, SACK1D, SEC11A, RAD51AP1, CR2, ARHGDIB, MASTL, NDUFS4, NCAPG2, RMI1, MYBL2, ABCF1, DDHD2, BCCIP, PRC1, RPL23,
ZCCHC3, CHPT1, NBPF15, ACOXL, CD48, SLC17A5, CXCR4, PLK1, XKR3, PCNA, HMGN1, RABGGTB, ZNF367, SPATA6, ACAA2, TPX2, CCDC86, FRMD3, CENPH, CECR2, PTPRD, RBM12, UBE2T, B4GALT5, NPC1,
RTKN2, PABPC1, HRK, EZH2, MAP3K21, CCR5, POLE3, KIF24, UBE3C, POLR1A, OAF, TMEM106C, PIMREG, NREP, HSD17B11, RTCA, SPAG5, CENPN, MYH15, SYPL1, STBD1, MACO1, PAICS, IKBKB, ASAH1,
BMP6, MCM4, MTA2, SREBF1, GTF2E2, MSMO1, NCAPG, SLC38A7, TYRO3, PPP2R5B, SESN1, TRPV3, SHMT1, TAF5L, FOXM1, NUAK1, TNRC6A, RPS4X, SLC2A13, TFRC, POLK, VMA21, ANKRD39, NCAPD3, SC5D,
XRCC2, GINS2, DHFR, RASSF4, MAPK13, CERS2, CHCHD4, MUSK, BOD1, TRIM24, DLGAP5, GOLGA8A, RASSF2, KIF1C, SREBF2, CCDC50, IFNGR2, DDIAS, FIRRM, RNF103-CHMP3, ICAM1, NDST1, CCND2, CDC25A, WDR76,
MCOLN3, SPDL1, RPL6, ANKRD13B, GRHL3, KIF2C, KRT15, ENO2, MRPS5, UBQLN4, IL6R, ST3GAL5, INSIG1, PTPRM, ATAD2, HMGCR, CDK2, CCDC150, CDC45, YBEY, RPL5, DDX11, BRINP2, BIRC5, LBR,
DTL, HASPIN, ACBD5, ST13, EPDR1, MROH1, RPS13, CMC2, MFSD2A, TMEM63B, GSDMC, C1orf54, SLC25A5, NCAPH, TGFBR1, HCN3, CCNB2, CHAF1A, KNSTRN, KLRC1, CHAF1B, TNFRSF10D, AGPAT3, CKS2, CRISP3,
APPL2, KIF15

Decreased expression (626):
AACS, ABTB2, ACTR1A, ACVR2B, ADAM8, ADAMTS15, ADAMTS3, ADGRE1, ADGRE5, ADGRG5, ADGRL2, AFAP1L2, AGBL3, AHNAK, ALS2, AMPD3, ANKFY1, ANKRD44, ANTXR1, ANXA4, AP2M1, AP3S2, APOBEC3F, APOBEC3G, APOL3,
AQP3, ARAP1, ARF3, ARFGAP3, ARHGAP31, ARHGAP6, ARHGEF3, ARHGEF9, ARK2C, ARL15, ARL6IP5, ARPC5, ARRDC3, ARRDC4, ARSI, ASIC5, ATG13, ATG16L2, ATP1A4, ATP2B4, ATP8A1, ATP8B2, ATXN7L1, ATXN7L3B, B4GALT1,
BASP1, BBS2, BCL2L11, BIN1, BIN2, BLCAP, BLNK, BMF, BMX, BSPRY, BTBD6, BTC, BTG1, C11orf71, C14orf119, C1orf198, C1orf21, C1orf226, C1R, C1RL, C3orf70, C5AR2, C6orf89, CACNA2D1, CACNB3,
CADPS2, CALHM5, CAPN2, CAPN3, CAV2, CCDC102A, CCDC69, CCN2, CD109, CD52, CD59, CD74, CDC42EP4, CDH17, CDK18, CEACAM21, CELF2, CEMIP2, CES2, CFH, CGN, CHD4, CHPF, CHRM3, CHRNE,
CHST12, CIITA, CITED2, CLDN10, CLIP2, CLN5, CLSTN2, CLTCL1, CMBL, CNTNAP1, COL13A1, COL27A1, COPA, COPG1, CORO1B, CREB3L2, CRELD2, CRTAP, CSRNP1, CTDSP2, CTDSPL, CTHRC1, CTNS, CTSB, CTSO,
CX3CR1, CXCL13, CXCR3, CYB5D2, CYFIP1, CYFIP2, CYS1, CYSLTR1, CYTH3, CYTH4, DAB2, DCAF12, DCAF7, DDB1, DEGS2, DENND3, DEPTOR, DGKD, DHRS3, DIRAS2, DISC1, DKK1, DLG5, DLL4, DOK4,
DUSP22, DUSP4, DUSP8, DYNLL2, EHBP1L1, EHD3, EIF2AK4, ELOVL3, EMP1, EPAS1, EPB41L1, EPB41L4A, EPHX1, EPHX2, ERCC6L2, ERICH5, ERN1, EXOG, F13A1, FAM120C, FAM32A, FBN1, FBXL12, FBXL7, FBXO32,
FBXO9, FCER1A, FCGR2B, FERMT1, FEV, FGD6, FHOD1, FIG4, FLNA, FMNL3, FN1, FRAS1, FRMD4B, FRMD6, FYN, FZD4, GALM, GANC, GAS6, GBP4, GGA2, GIPC1, GJA5, GKN1, GLCCI1,
GLT8D1, GNAI1, GNG2, GNPDA1, GOLGA8S, GORASP1, GORASP2, GOSR2, GPC4, GPR55, GPRC5D, GRB10, GRB14, GSTM4, GTPBP1, GZMA, H1-2, H2AC6, H2BC12, H2BC21, H3-3B, HBD, HBEGF, HDAC9, HECW1,
HERPUD1, HEXA, HEXIM1, HEY2, HFE, HIP1, HLA-DMA, HLA-DMB, HLA-DPA1, HLA-DRA, HLA-DRB1, HLA-DRB3, HLA-F, HMGN4, HPS3, HS3ST5, HS6ST2, HSD11B1, HSPA5, HSPB1, ICA1, IER2, IFNGR1, IFT57, IFT70A,
IGSF11, IGSF23, IKZF1, IL17RC, IL17RE, IL18R1, IL21R, INAFM2, INPP4A, IQGAP2, IRAK2, ITGB5, ITM2C, KALRN, KANK1, KCNA5, KCNMA1, KCNMB4, KCNQ3, KCNS3, KCTD2, KDELR1, KDM3B, KDSR-DT, KIAA0040,
KIAA1671, KIFC3, KITLG, KLC4, KLF13, KLHDC10, KLHL3, LAIR1, LAMB3, LAMP5, LAMTOR1, LANCL2, LDLRAD4, LEFTY2, LGALS3BP, LGI2, LGMN, LHFPL2, LILRB4, LMO4, LOXL4, LPCAT4, LPIN3, LRFN4, LRIG3,
LRRC8C, LUC7L2, LY9, MADD, MAF, MAGED1, MAL2, MAMDC2, MAML3, MAP2K1, MAP3K19, MAP4, MAPKAPK2, MAPRE2, MB, MEF2C, MGARP, MGLL, MICAL1, MKRN1, MLLT6, MMP12, MMP9, MON1B, MOXD1,
MPZL1, MSN, MTHFD2L, MTMR10, MYCT1, MYH7B, MYLK, MYO18A, MYO1B, MYO5B, MYO5C, MYOM2, MYOZ1, NANS, NAT10, NEO1, NFKB1, NIBAN1, NIPAL3, NIPSNAP3B, NOTCH2NLB, NSG2, NT5E, NTRK3, NUDT12,
OAS3, OAZ2, OPTN, OSBPL10, P2RX1, P2RY10, P2RY6, PACS1, PADI6, PAGR1, PAPSS1, PAQR8, PARP4, PARVG, PCCB, PCDH12, PCDH7, PCDHGC3, PCGF2, PDE3B, PDE4B, PDE4D, PDE4DIP, PDE6G, PDGFD,
PDIA4, PDLIM1, PDLIM3, PEF1, PGAP3, PHAX, PHLDA1, PICK1, PIM2, PIP4K2B, PKP2, PLA2G4C, PLCL2, PLD4, PLEKHG3, PLEKHH3, PLK2, PLS3, PLXNB1, PMEL, PMEPA1, PNRC1, POU2F2, PPIC, PPM1H,
PPP1R10, PPP1R18, PPP1R3G, PPP1R9A, PPP1R9B, PRDM1, PRICKLE1, PRICKLE2, PRKCB, PROB1, PRXL2B, PTGR2, PTMS, PTPN3, PTPRA, PYROXD2, QPCT, RAB3IP, RAI14, RALB, RAMP1, RAPGEF3, RASA3, RASGRP3, RASSF6,
RBFOX1, RBKS, RBM23, RCBTB1, RDH14, REEP5, RETREG3, RGS2, RHBDD1, RIN2, RIOK3, RND1, RNF103, RNF14, RNF168, RPN2, RPP40, RRAS, RSPH3, RSPH4A, RSRP1, RTF1, RUBCN, RUNX1, RUNX2,
RWDD2A, RWDD2B, RXRA, S100A5, SAMHD1, SAV1, SCART1, SCN3A, SCN5A, SDC2, SEC24D, SELENOP, SELENOT, SEPSECS, SEPTIN11, SEPTIN9, SERPINH1, SF3B2, SFMBT2, SFTPA2, SGPL1, SH2D2A, SH2D4B, SH3BP5, SH3D19,
SH3RF1, SHTN1, SIPA1L1, SLC16A14, SLC1A4, SLC24A3, SLC25A12, SLC25A20, SLC25A44, SLC33A1, SLC35B4, SLC43A2, SLC44A1, SLC46A3, SLCO3A1, SLCO5A1, SLFN11, SLFN5, SLIT2, SLPI, SMIM14, SMOC1, SND1, SNTB1, SNX33,
SOCS2, SPAG7, SPATS2, SPCS1, SPINK2, SPTB, SPTSSA, SRGAP2, SRP14, SRPK2, SRPRB, SSBP2, SSR1, SSR3, ST3GAL6, ST6GAL1, STAP2, STARD5, STARD8, STAT2, STAT3, STAT4, STING1, STK17A, STYXL1,
STYXL2, SULF2, SVIL, SYNDIG1, SYTL1, TACR1, TAOK3, TASL, TAX1BP3, TBC1D25, TBC1D4, TBC1D9, TBL1X, TBX15, TCTA, TDRD5, TDRKH, TECRL, TENT5C, TES, TEX2, TFAP2C, TGFA, TGFBR3, THEMIS2,
THNSL2, THTPA, TIMP1, TJP1, TKTL1, TM9SF3, TMCC1, TMCC3, TMEM132E, TMEM140, TMEM14C, TMEM214, TMEM219, TMEM255B, TMEM63C, TMT1A, TNFSF13, TNIK, TNS3, TOM1, TOX, TP53RK, TPBG, TRAF3IP3, TRAF6,
TRAK1, TREML2, TRIM38, TRIM52, TRIP4, TSC22D3, TSPAN31, TSPAN33, TSPEAR, TSPYL4, TUBG2, TXNDC11, TXNDC5, TXNIP, UBA5, UBA7, UBE2E2, UBE2H, UBE2QL1, UBOX5, UGT2B17, UNC13A, UNC13B, USP4, USP53,
VAPA, VDR, VGLL2, VOPP1, VPS45, VSIR, VWA5A, WARS1, WASF1, WDFY2, WDFY3, WDR25, WLS, XBP1, XPO7, YIPF1, ZBED11, ZBTB7C, ZDHHC5, ZMAT2, ZMIZ1, ZNF215, ZNF462, ZNF467, ZNF629,
ZNF75D

Set: GSE126463_6_v_3_pomalidomide_human
pom 48h 1 disease multiple myeloma /variation wild type um pomalidomide 48 hours mm.1s human cell line peripheral blood vs aiolos kd disease multiple myeloma /variation knockdown non treated mm.1s human cell line peripheral blood (RummaGEO, )
Study: GSE126463
Link: https://rummageo.com/term-search?q=GSE126463
